Organism: Homo sapiens
Source: Enrichr library LINCS L1000 Chem Pert
Set type: genes differentially expressed after treatment with a drug or compound
Resource: https://clue.io/

Up-regulated or higher (46):
SCGB2A2, CRIP1, CCL19, C7, COL14A1, HPGD, TNC, NFIL3, RARRES1, AMIGO2, CCR7, KRT18, AKR1C2, SLC39A6, RBP4, PERP, CAPN1, CD55, COL15A1, RGS1, AGR2, KYNU, SLC27A2, GDF15, PLAAT3,
CDKN1C, NFKBIA, AKR1C3, BANK1, KRT7, SERPINA1, KRT8, S100P, SCGB1D2, ABCC3, CHRDL1, LOC100505650, ASS1, NLRP2, P2RY14, TSC22D3, DDIT4, NEDD9, GPRC5A, AKR1C1, CCL18

Down-regulated or lower (22):
- FOSL1 (FOS like 1, AP-1 transcription factor subunit)
- SOX9 (SRY-box transcription factor 9)
- MYC (MYC proto-oncogene, bHLH transcription factor)
- RGS4 (regulator of G protein signaling 4)
- WASF1 (WASP family member 1)
- OXA1L (OXA1L mitochondrial inner membrane insertase)
- GUSBP11 (GUSB pseudogene 11)
- MN1 (MN1 proto-oncogene, transcriptional regulator)
- BEX1 (brain expressed X-linked 1)
- EIF5A (eukaryotic translation initiation factor 5A)
- NRN1 (neuritin 1)
- PPP1R3C (protein phosphatase 1 regulatory subunit 3C)
- IGHM (immunoglobulin heavy constant mu)
- ADRB2 (adrenoceptor beta 2)
- CDK5R1 (cyclin dependent kinase 5 regulatory subunit 1)
- BMP4 (bone morphogenetic protein 4)
- FOLR1 (folate receptor alpha)
- LMO2 (LIM domain only 2)
- IGL (immunoglobulin lambda locus)
- JUN (Jun proto-oncogene, AP-1 transcription factor subunit)
- HES1 (hes family bHLH transcription factor 1)
- SPARC (secreted protein acidic and cysteine rich)

Gene list: LJP005 MDAMB231 3H-dasatinib-0.12
